# CRCGN014_HEPG2_24H:E12

Organism: Homo sapiens
Source: Harmonizome dataset Carcinogenome Chemical Perturbation Carcinogenicity Signatures
Set type: small molecule perturbation
Association: gene-small molecule perturbation associations by differential expression of gene following small molecule perturbation
Measurement: gene expression by L1000 assay

xylene mixture (60% m-xylene, 9% o-xylene, 14% p-xylene, 17% ethylbenzene) 38.8 um perturbation at 24 h in HEPG2 (Carcinogenome)

Increased expression (27):
E2F2 DYNLT3 P4HTM PPARG CXCL2 NUDT9 STIMATE INPP4B VAV3 SKIC8 GSTZ1 LCN2 TIAM1 CBR3 PMM2 DDX42 PRKCQ DYRK3 NFATC4 TAC4 PRR15L TIMM17B CHN1 KCNK1 SATB1
CD40 PFKL

Decreased expression (18):
SLC25A13 CNDP2 DSG2 PTPRK ITFG1 DNAJA3 FIS1 CDC20 ST6GALNAC2 CDKN1B OXA1L CDC25B PPP2R3C ICAM3 REEP5 HIF1A WASHC4 TLR4
